Organism: Homo sapiens
Source: Harmonizome dataset LINCS L1000 CMAP Signatures of Differentially Expressed Genes for Small Molecules
Set type: small molecule perturbation
Association: gene-small molecule associations by differential expression of gene following small molecule perturbation
Measurement: gene expression by L1000 assay

Increased expression (55):
PSMD10 CNPY3 ACTA1 TNNC2 ABHD4 SERPING1 CXCL5 CA12 VAV3 VLDLR GCLM ITM2C SLN HMOX1 ASS1 NRCAM CHAC1 P3H2 CCDC86 CSRP3 LOX ATF3 RPS5 MYL2 IMPA2
NHERF1 IGHM GSTA4 1060P11.3 TTN CRYAB EFEMP1 MMP3 ASNS AKR1B10 FOS HSPD1 TNNT1 FBXO11 SLC25A6 ABCC5 CKM NQO1 EIF1 HSPA6 TENT5A ANGPT1 MBP MYBPC1 FKBP11
HSPA2 CHI3L1 LMO4 ME1 ALDH3A1

Decreased expression (64):
- ABLIM1 (actin binding LIM protein 1)
- ADAMDEC1 (ADAM like decysin 1)
- ADCY1 (adenylate cyclase 1)
- AKAP12 (A-kinase anchoring protein 12)
- ALCAM (activated leukocyte cell adhesion molecule)
- ANPEP (alanyl aminopeptidase, membrane)
- APLP2 (amyloid beta precursor like protein 2)
- BASP1 (brain abundant membrane attached signal protein 1)
- CAST (calpastatin)
- CCND2 (cyclin D2)
- CCNE2 (cyclin E2)
- CD27 (CD27 molecule)
- CD9 (CD9 molecule)
- COL10A1 (collagen type X alpha 1 chain)
- CPE (carboxypeptidase E)
- CRYBG1 (crystallin beta-gamma domain containing 1)
- CXCL14 (C-X-C motif chemokine ligand 14)
- DOCK9 (dedicator of cytokinesis 9)
- EDEM1 (ER degradation enhancing alpha-mannosidase like protein 1)
- ELK3 (ETS transcription factor ELK3)
- FABP4 (fatty acid binding protein 4)
- FLRT2 (fibronectin leucine rich transmembrane protein 2)
- FN1 (fibronectin 1)
- GADD45B (growth arrest and DNA damage inducible beta)
- GREM1 (gremlin 1, DAN family BMP antagonist)
- HOXC6 (homeobox C6)
- LAMC2 (laminin subunit gamma 2)
- LAPTM5 (lysosomal protein transmembrane 5)
- LTBP1 (latent transforming growth factor beta binding protein 1)
- MAPT (microtubule associated protein tau)
- MGP (matrix Gla protein)
- NAV2 (neuron navigator 2)
- NFIB (nuclear factor I B)
- NOTCH2 (notch receptor 2)
- NR2F2 (nuclear receptor subfamily 2 group F member 2)
- NRN1 (neuritin 1)
- NT5E (5'-nucleotidase ecto)
- NTRK2 (neurotrophic receptor tyrosine kinase 2)
- OAS3 (2'-5'-oligoadenylate synthetase 3)
- PAN2 (poly(A) specific ribonuclease subunit PAN2)
- PAPSS2 (3'-phosphoadenosine 5'-phosphosulfate synthase 2)
- PBX3 (PBX homeobox 3)
- PCDH9 (protocadherin 9)
- PIK3C2B (phosphatidylinositol-4-phosphate 3-kinase catalytic subunit type 2 beta)
- PON2 (paraoxonase 2)
- POSTN (periostin)
- PRKAR2B (protein kinase cAMP-dependent type II regulatory subunit beta)
- PSD3 (pleckstrin and Sec7 domain containing 3)
- PTPRN2 (protein tyrosine phosphatase receptor type N2)
- RPS6KA2 (ribosomal protein S6 kinase A2)
- SCNN1B (sodium channel epithelial 1 subunit beta)
- SERPINA1 (serpin family A member 1)
- SFN (stratifin)
- SORBS2 (sorbin and SH3 domain containing 2)
- SPARC (secreted protein acidic and cysteine rich)
- TACSTD2 (tumor associated calcium signal transducer 2)
- TBC1D16 (TBC1 domain family member 16)
- THBS1 (thrombospondin 1)
- TLR4 (toll like receptor 4)
- TNC (tenascin C)
- TNS1 (tensin 1)
- TSPYL5 (TSPY like 5)
- XPNPEP1 (X-prolyl aminopeptidase 1)
- ZBTB16 (zinc finger and BTB domain containing 16)

Set: BRD-K61033289_15-Deoxy-?12,14-prostaglandin J2_MDST8_6.0_h_10.0_um
